# alpha-estradiol-1048

Organism: Homo sapiens
Source: Harmonizome dataset CMAP Signatures of Differentially Expressed Genes for Small Molecules
Set type: small molecule perturbation
Association: gene-small molecule associations by differential expression of gene following small molecule perturbation
Measurement: gene expression by microarray

Increased expression (98):
RPS28 STK3 SHARPIN PTMA MYBL1 SETD1B LDB1 ACVR2B JRK GPR19 SKIC8 ITGA2 DMTF1 FAM149B1 MOB1A CSNK1G1 SYNJ2 DDX54 MVK COL5A1 SNAPC3 WWOX USF2 NEMP1 MAN1A1
RPL38 ETS2 KLK6 APBA3 SGK1 STAG3 MPZL2 SECISBP2 DNAJC16 INO80B DHX34 ABAT ZBTB43 BLVRA TIMM50 TBC1D9B TRA2A RBM6 INPP5K SCML2 NKAIN1 CIC PRLR VAC14 ZNF165
SENP5 FAAP24 KCTD15 ATP9A STX16 DLG3 TSPAN5 ECSIT MBD4 LRRC20 CUL2 TAF1D HLA-F STC1 ZNF586 SEC63 POLR2L JAG1 ABI2 VWA8 DET1 LMAN1 ARMC6 SNUPN FYN
ABHD2 SMOX NAP1L1 DAXX BAGE CYP20A1 SPN ARNT KRIT1 SOCS5 RABEP1 BPNT2 EGR3 PHF3 SOX3 PEX1 SZRD1 MRPS18C ORAI2 BBLN RND2 TMPRSS3 PHKB

Decreased expression (100):
PIEZO1, METRN, ARHGEF18, GDAP2, NAP1L2, ROBO1, MAP3K3, UFSP2, ZNF268, SCAMP3, TRIP10, PGM1, SLC2A10, APPL1, BRPF1, GLMN, TP53BP1, TBCC, RAPGEF6, ASB6, EEF2KMT, RPUSD2, ANAPC2, DHCR24, STK16,
MYO9A, ENO2, CIAO3, CPNE1, AHR, ZBTB10, ECHDC3, KLHL26, LRP3, TUT7, YARS2, GAA, FUT1, LRFN4, SMARCAL1, REEP4, ABCC6, FRAT1, EPHA4, MPHOSPH8, TRMT13, PYGB, TRIM45, IER2, FAM50B,
ATP11B, WBP2, TOE1, CBY1, WFS1, TXNL4B, CERK, SNAPC1, DYNC2I1, ALDH1A3, SUCO, GMCL1, SREBF1, FAR2, INSIG2, AP1G2, ATAD2B, SYNJ2BP, ARFGAP1, PANK4, MYH9, TOPORS, ZNF394, MICALL2, IGFBP6,
FZD2, GHR, ZDHHC13, BAX, YBX2, EHD3, CCDC91, LYPD3, ATG9A, NME7, SESN1, POLR1G, MTR, XRCC1, NAGPA, BTBD3, KRT8P12, ARCN1, ARHGAP12, LHFPL2, ASB7, NMU, FBXW12, MED22, CASP3
